CPC010 VCAP 6H-vorinostat-10.0
Homo sapiens, Enrichr library LINCS L1000 Chem Pert

Set type: genes differentially expressed after treatment with a drug or compound
Resource: https://clue.io/

Up-regulated or higher (90):
- ABCC8 (ATP binding cassette subfamily C member 8)
- ADH5 (alcohol dehydrogenase 5 (class III), chi polypeptide)
- AHCYL2 (adenosylhomocysteinase like 2)
- AKAP9 (A-kinase anchoring protein 9)
- ALAS1 (5'-aminolevulinate synthase 1)
- ALDH7A1 (aldehyde dehydrogenase 7 family member A1)
- APBA1 (amyloid beta precursor protein binding family A member 1)
- APOE (apolipoprotein E)
- ARHGAP33 (Rho GTPase activating protein 33)
- ARHGAP35 (Rho GTPase activating protein 35)
- ARID1A (AT-rich interaction domain 1A)
- ARIH1 (ariadne RBR E3 ubiquitin protein ligase 1)
- ARL4C (ARF like GTPase 4C)
- ASIC2 (acid sensing ion channel subunit 2)
- ATP6V0E1 (ATPase H+ transporting V0 subunit e1)
- AURKA (aurora kinase A)
- BEST2 (bestrophin 2)
- BMP10 (bone morphogenetic protein 10)
- BMP15 (bone morphogenetic protein 15)
- C1orf35 (chromosome 1 open reading frame 35)
- C1QA (complement C1q A chain)
- C1QB (complement C1q B chain)
- C9ORF38
- CACNA1D (calcium voltage-gated channel subunit alpha1 D)
- CASQ2 (calsequestrin 2)
- CCDC144A (coiled-coil domain containing 144A)
- CCDC59 (coiled-coil domain containing 59)
- CCNA1 (cyclin A1)
- CCND2 (cyclin D2)
- CCR1 (C-C motif chemokine receptor 1)
- CCR9 (C-C motif chemokine receptor 9)
- CD8B (CD8 subunit beta)
- CDO1 (cysteine dioxygenase type 1)
- CEP72 (centrosomal protein 72)
- CEP85 (centrosomal protein 85)
- CHMP6 (charged multivesicular body protein 6)
- CHRDL1 (chordin like 1)
- CLDN15 (claudin 15)
- CNNM3 (cyclin and CBS domain divalent metal cation transport mediator 3)
- COPS7B (COP9 signalosome subunit 7B)
- COPS8 (COP9 signalosome subunit 8)
- CORO1A (coronin 1A)
- CPN2 (carboxypeptidase N subunit 2)
- CYP51A1 (cytochrome P450 family 51 subfamily A member 1)
- DMWD (DM1 locus, WD repeat containing)
- DNAH3 (dynein axonemal heavy chain 3)
- DTX2 (deltex E3 ubiquitin ligase 2)
- DYNC1LI1 (dynein cytoplasmic 1 light intermediate chain 1)
- EN1 (engrailed homeobox 1)
- ENSA (endosulfine alpha)
- EPOR (erythropoietin receptor)
- EPS8L1 (EPS8 signaling adaptor L1)
- ETV2 (ETS variant transcription factor 2)
- FBXO9 (F-box protein 9)
- FCGR2C (Fc gamma receptor IIc (gene/pseudogene))
- GADD45A (growth arrest and DNA damage inducible alpha)
- GHR (growth hormone receptor)
- HCN2 (hyperpolarization activated cyclic nucleotide gated potassium and sodium channel 2)
- HSPH1 (heat shock protein family H (Hsp110) member 1)
- IGHM (immunoglobulin heavy constant mu)
- IL1R1 (interleukin 1 receptor type 1)
- ISOC1 (isochorismatase domain containing 1)
- KCND3 (potassium voltage-gated channel subfamily D member 3)
- KCNF1 (potassium voltage-gated channel modifier subfamily F member 1)
- LAMA3 (laminin subunit alpha 3)
- LAMB4 (laminin subunit beta 4)
- LAP3 (leucine aminopeptidase 3)
- LDHC (lactate dehydrogenase C)
- LILRB3 (leukocyte immunoglobulin like receptor B3)
- MELK (maternal embryonic leucine zipper kinase)
- NFIB (nuclear factor I B)
- NPM1 (nucleophosmin 1)
- NPM3 (nucleophosmin/nucleoplasmin 3)
- NRG1 (neuregulin 1)
- NUBP2 (NUBP iron-sulfur cluster assembly factor 2, cytosolic)
- PLS1 (plastin 1)
- PPIL2 (peptidylprolyl isomerase like 2)
- PTPRF (protein tyrosine phosphatase receptor type F)
- RIPOR1 (RHO family interacting cell polarization regulator 1)
- SLC14A2 (solute carrier family 14 member 2)
- SPAG7 (sperm associated antigen 7)
- STUM (stum, mechanosensory transduction mediator homolog)
- TMEM97 (transmembrane protein 97)
- TMT1A (thiol methyltransferase 1A)
- ZNF586 (zinc finger protein 586)
- ZNF787 (zinc finger protein 787)
- ZNF79 (zinc finger protein 79)
- ZNHIT2 (zinc finger HIT-type containing 2)
- ZNHIT3 (zinc finger HIT-type containing 3)
- ZNHIT6 (zinc finger HIT-type containing 6)

Down-regulated or lower (50):
ACSBG1, ACTR5, ADD3, AGXT, AKT1, ARAP2, ARFGEF1, ATP2A3, AURKA, BRAP, BUB1, CARS2, CASP3, CCDC25, CCNC, CD7, CDKN2D, CHD3, CR2, CROCC, CTNND1, CUL9, DAXX, DFFA, DMAC2L,
DSP, ELAVL1, ELK4, FBXO11, GAA, GAPDH, GPR161, HFE, HILPDA, HRC, KNG1, LYRM1, METRN, MYL9, NFX1, NUP133, NUP93, OXCT1, PCM1, PKIG, PMS2P5, SHB, SMNDC1, TRAPPC6A, VPS72
